Gene list: BRD-K92569554
Species: Homo sapiens
Database: Harmonizome dataset LINCS L1000 CMAP Chemical Perturbation Consensus Signatures
Set type: small molecule perturbation
Association: gene-small molecule associations by differential expression of gene following small molecule perturbation
Measurement: gene expression by L1000 assay

Increased expression (327):
MRPL36, CLEC2D, EIF3F, SLC9A7, MAB21L4, NXPE3, RPL28, PFN1, DDT, TSC22D2, ACTB, LAMB1, HLA-DRB1, ARAP2, PPM1D, EEF1D, TDP1, NAP1L1, HLA-DRA, STK4, CXCL12, ZCCHC4, CSNK1G1, RACK1, ATM,
NABP1, ISLR, MYH8, SNHG32, INAVA, WDHD1, OR7E14P, LY6D, CEP15, SACS, PRDM1, PCDHA6, MSC, IMPDH2, CRYBG3, GAS7, FUT7, MOG, AKT3, PLAU, CLDND1, SMCHD1, MMP2, EIF3D, TMPRSS11E,
CCR7, RPS17, DZIP3, LMTK1, P2RY10, TSPAN8, H3-3B, FLVCR2, SNX24, SERPINB4, ZNF217, CTSD, NECTIN3, DENND5A, MSH4, SSTR1, RPL26, PRRG3, TNFSF4, CLDN16, MAG, CAPN6, RAB3B, RPL24, CALCB,
SLAMF7, GPR183, MOSPD2, BBS7, PARP11, SLC22A8, ERGIC3, ZNF770, ATP5MC2, MRPS18C, THG1L, MROH7, RPL36, ATP5PD, IREB2, HELZ, EEF1B2, RABGAP1, AP4E1, ZSWIM1, FCGR2A, ELOVL2, SLC35A5, MYH3, XPNPEP2,
LGALS14, CYP2C18, RAB3GAP1, LGALS3BP, PLP1, SEMA4D, RBL1, PDCD1LG2, MCF2, FAM30A, SEC14L5, ANK2, TAF1A, PLXNC1, SLF2, CENPQ, CEP170, RANBP17, CADPS, DOCK10, R3HCC1L, SLC25A6, SERPINB3, KLF3-AS1, RXRG,
TUBB6, MLH3, TNNI2, CPEB1, UGT2B17, KPLCE, NAAA, HIF1A, VCAN, KCNK13, DNAH17, PPCDC, SLC6A15, MPZ, CARMIL1, JPT1, ANXA5, SPATS2L, PPP2R2B, IL12A, ATG3, EIF3H, DARS2, GVINP1, PCNX4,
SPON1, FN1, MOBP, RALB, CEP192, CADM3, LPAR4, TEX10, RPL35, HEATR1, TUBB2A, NPEPPS, CMAS, TBC1D19, RASA2, BMAL2, ZNF536, CHRNA1, RPL18, HLA-DPA1, LAMC1, OCRL, CDH2, RBM34, NSG1,
POLG2, CYTIP, CCL11, TMA16, MYCBP, TSPAN6, PDE6H, RPS25, PGCKA1, SENP7, PTPN22, MUC5B, CAMK4, EEA1, OLFML3, OPN3, ARHGEF38, TUBA1B, CEP152, SST, PRIM2, NAALADL1, DEGS1, CEL, ZNF493,
ABCB1, GREM1, MXRA8, TREX2, ADO, NDUFB4, ADAM8, CH25H, DDX11, CD80, POLR3G, DIO2, PTDSS1, INHBE, PIGC, CPOX, RPL4, RNF8, NR2F2, ZNF835, SPAG16, TNNI1, FBL, SYNPO2L, S1PR5,
GAS2, FAM13C, RPAIN, CSGALNACT2, POPDC3, SLC17A6, AVP, NLRP3, MOS, RNF170, MTUS2, SLC13A4, SRD5A1, SFRP1, TSEN34, ABCA11P, QTRT2, IGFBP4, SP140, AKAP7, ZNF132, LACTB2, PQBP1, PI4K2A, PLAGL1,
GUCY2F, PARG, WARS2, CACNA1G, SNX29P2, GSTM5, XYLB, PNMA1, DET1, PARPBP, PSMD6, ZCCHC24, RPS16, GRM7, LAMA2, LAD1, F10, NLRP1, WIPF1, THOC7, FIS1, GAS1, HLA-DMA, PRDX6, MED13,
MANEA, GPR22, LARP1, FXYD1, CDKN1B, IVL, NID1, MRPL24, PDLIM2, NKAPD1, GLDC, ENDOU, NUP85, HIC1, RNF32, VWA8, DIDO1, GPR171, NALF1, POU4F2, CCT2, CCNG1, BARD1, RRAS2, LXN,
SPRY1, CNTLN, DUS4L, LCP1, OLAH, CACNA1H, FGF1, BCAS3, MXRA5, HMGA2, PRPH2, NAT8B, RBM47, TMEM33, ITGAX, MFAP4, ZW10, COMMD4, ATP8A1, HSP90AB1, GATC, NPM1, ZWILCH, MTAP, ATP5F1E,
KLRK1, NAALAD2

Decreased expression (271):
PMM2, TSN, BMP6, CIAO3, ALAS1, NCAPD2, ADNP2, MMRN2, PAK6, CYP26A1, IRF6, ILF3, RASIP1, PTPN4, NFKBIA, JAG2, ZFHX2, SLC1A6, FAM110B, FAT1, ADCY8, TESPA1, DDX1, CAMP, PRSS21,
AOC4P, NECAP2, PTPRB, TAFAZZIN, CHI3L2, ACKR5, HTATSF1, PSMB1, GNB1, JCAD, SLC26A10P, PIK3R3, PRMT8, SEC31B, TNFSF15, GYPB, DEXI, TYK2, HOXA5, PAN2, GJA1, BMX, GNL1, PXDC1, IL33R,
GOLGA2P5, PTPN6, LOC155060, VPS16, UGGT1, ETF1, ESM1, OVOL2, RGS13, BCL7A, PRAMEF10, KIF22, MFN2, LINC00652, BCORL1, PRR14, ZBTB48, HOXC11, FOXK2, SETMAR, H1-2, BORCS6, CAV2, TLX1, CEP131,
UBAC1, TAL1, VIPR1, FAM90A1, VOPP1, LRRC8B, NENF, THRA, PTPN18, MID2, WWOX, UROD, RBM17, IRX5, CEACAM4, HTRA1, CCDC25, NEDD4L, EIF2AK2, MRPL49, DNAJC11, KIF2C, WTAP, LRRC47, BMP2,
HOXC10, SLC38A10, EGOT, RAB6B, WAS, C3AR1, STAG3, PARD6A, E4F1, SERP1, ACSM5, THBS3, EMP2, GLB1L, NSUN5, TARBP2, FMO3, ECHDC3, CCDC71, HSF4, MAP4K1, CACNA2D2, MARCHF6, S100A5, GRK3,
CDH22, SEPHS2, ATXN10, PEF1, ZNF133, ZNF24, C1orf159, ESRP2, ACTL8, SRPRB, MST1R, RPL32, SEMA4F, ODC1, YTHDF2, PPP3R1, CLBA1, SGK2, KATNIP, DEFA4, OCEL1, FBXL18, ZNF395, MAP3K19, FSTL4,
RANBP10, GCDH, MYCN, STARD7, RHCE, PARP2, SLC9A1, HBB, FNBP1L, CD2BP2, COMMD3, WRAP73, AARS1, ADGRL1, CNKSR1, POMZP3, HCCS, COASY, DNMT1, KIAA0040, TCF7, ADGRB2, FUCA1, UBQLN4, YAP1,
DHTKD1, WSCD2, SF3B2, GPR12, H6PD, TRIP11, CD3D, ZNF544, PCGF2, EPB41L4A, NDFIP1, CEP70, VPS26A, SUSD5, METTL25B, VWF, FIG4, PSME2, CTCF, SLC28A3, FYB1, SIL1, ZAP70, GTF2E2, P3H2,
ASB13, PDK2, MRTFB, PPP2CB, YME1L1, SLC29A2, SETD1A, KCNIP2, CXXC1, TUFM, HES2, CRYM, TBL3, DAPK2, ENPEP, EMC1, DNAH7, ZC2HC1C, SH2B1, EZR, CDK11A, PPP2R2D, ARHGAP32, SAMM50, MZF1,
IFT140, CYP4F12, CLCN7, PRG2, TAP1, PPP1R26, MAOB, GFOD3P, NSMCE4A, SAMD14, SNX13, ANKRD6, NFIX, NQO2, TTPA, MARK4, SKIC2, SAC3D1, PDE8B, TNK1, SGF29, LYL1, WDR70, PRG3, ANKRD36,
TNFSF18, ELANE, LINC01565, PARP12, PRSS53, NPPB, FSD1, COPZ1, DNTTIP2, KLHL1, BCL7B, NECAB2, CASP9, PIK3C2G, SSBP3, ZNF385D, TROAP, SETX, DLG3, PATZ1, CPE
